Organism: Homo sapiens
Source: Enrichr library HDSigDB Human 2021
Set type: gene signatures collected for Huntington's disease research
Resource: https://www.hdinhd.org/

Genes (95):
ABHD14B, ACAD9, ACLY, ACOT1, ACOT2, ACOT4, ACOT6, ACP1, ADAMTS3, ADH5, ALDH1L1, ALDH1L2, ATP5MK, BLVRA, CAMK2B, CAPN2, CCT6A, CFI, CHD8, CP, DENND5B, DNAH11, DSP, ECI1, EIF1,
EIF1B, EIF2S3, EIF2S3B, EIF4A2, EIF4B, ELAVL2, ELAVL4, FBLN5, FRMD6, GGACT, HARS1, HARS2, HCRT, HNRNPM, HSP90AA1, HSP90AA4P, HSP90AB1, HSP90AB3P, INPP4B, ITIH1, ITPR1, ITPR3, KRT1, KRT2, LAMA4,
LGALS3BP, LRP1, LY6H, MDH2, MPI, MYOC, NDUFS8, NIPSNAP1, OPCML, PFDN2, PHGDH, PIK3IP1, PITPNA, PITPNB, PKM, PLS1, PLS3, PLVAP, PMCH, PMCHL1, PMCHL2, POLR2A, PPARGC1A, PPIL2, PPP5C,
PRRT3, RABGGTA, RBBP9, RELN, RHOG, RNASE4, SEMA6D, SND1, SNTA1, SORL1, SPOCK1, SPTAN1, SV2A, SYNE1, THOP1, TST, UGP2, UQCRB, UQCRQ, VPS35

Gene set: Differentially Expressed Proteins In Cerebrospinal Fluid Of 5 Wk R6/2 Mice PXD004973
